Up-regulated Genes In Striatum Of 10 Mon HD Q140 Mice Vs Q20 GSE78274
Mus musculus, Enrichr library HDSigDB Mouse 2021

Study: GSE78274
Set type: gene signatures collected for Huntington's disease research
Resource: https://www.hdinhd.org/

Genes (1548):
Aagab, Aamp, Aatf, Abca1, Abcb10, Abcb4, Abcf2, Abhd14b, Abl1, Acat1, Acot1, Acsl1, Acsl5, Actr1b, Actr5, Acvr1b, Acvr2a, Acy3, Adam18, Adamts6, Adamtsl1, Adamtsl2, Adat2, Adgra3, Adgre1,
Adgrl2, Afmid, Agbl4, Agk, Ahi1, Ahrr, Aida, Aim2, Akr1a1, Alad, Aldh1b1, Alg2, Aloxe3, Amdhd2, Amer3, Amfr, Ammecr1, Amn, Anapc1, Anapc5, Ankdd1a, Ankmy2, Ankra2, Ankrd45, Ankrd61,
Anln, Anp32a, Anp32e, Antkmt, Anxa7, Anxa9, Ap3m2, Ap5b1, Apaf1, Apbb1, Apex1, Aplp1, Apmap, Aprt, Aqp11, Arf1, Arfgap1, Arhgap15, Arhgap6, Arhgdia, Arhgdig, Arhgef25, Arhgef28, Arl16, Arl4a,
Arl5c, Arl6ip5, Armc10, Armcx2, Armcx4, Armcx5, Armcx6, Arpc1a, Arpc1b, Arpc3, Arpc5, Arsb, Asap3, Asb1, Asb7, Ash2l, Asl, Astn1, Atat1, Atcay, Atf3, Atg9b, Atic, Atl1, Atl3,
Atox1, Atp10b, Atp10d, Atp2b4, Atp6ap1, Atp6ap1l, Atp6v0a1, Atp6v0c, Atp6v0e2, Atp6v1a, Atp6v1b2, Atp6v1d, Atp6v1g2, Atp8b1, Atp9a, Atr, Atxn7l1, Avl9, B3galnt1, B3gat1, B4galt6, B4galt7, B9d1, Bahcc1, Basp1,
Baz2b, Bbs1, Bbx, Bcap29, Bcas3, Bcl11a, Bcl7a, Bcorl1, Bdh1, Begain, Bend3, Bend4, Bex1, Bex3, Bex6, Blcap, Bmi1, Bmp3, Bnip1, Bpnt1, Bptf, Brca1, Brd9, Brinp3, Bscl2,
Btf3, Btla, Btrc, Bub3, Bud13, Bzw2, C1qtnf6, Cacfd1, Cacna1b, Cacna2d1, Cacng8, Cadm3, Cadps2, Camsap3, Cand2, Caprin2, Carmil3, Cblb, Cbx4, Cbx8, Cc2d1a, Cc2d2a, Ccdc112, Ccdc116, Ccdc127,
Ccdc138, Ccdc142, Ccdc148, Ccdc157, Ccdc177, Ccdc22, Ccdc32, Ccdc39, Ccdc43, Ccdc57, Ccdc71, Ccdc71l, Ccdc77, Ccdc87, Ccdc9b, Cchcr1, Ccn3, Ccsap, Cct2, Cct3, Cct6a, Cd180, Cd200, Cd2bp2, Cd82,
Cdc23, Cdc26, Cdc42se2, Cdc50b, Cdca2, Cdh15, Cdh18, Cdh22, Cdip1, Cdipt, Cdkl2, Cdkl4, Cdkn2a, Cdkn2c, Cdkn2d, Cdo1, Cdon, Celf4, Cenpb, Cenpe, Cenpl, Cep135, Cep164, Cep170, Cep68,
Cep70, Cep78, Cep97, Cerox1, Cers4, Cers5, Cetn2, Cfap36, Cfap410, Cfap61, Cfap65, Cfl1, Chaf1a, Chd3, Chd5, Chdh, Chit1, Chkb, Chl1, Chmp2b, Chmp6, Chpf2, Chrna5, Chrnb4, Chst3,
Chtf18, Cibar1, Cirbp, Cks1b, Clcn7, Cldn14, Cln3, Clstn1, Clvs2, Cmip, Cnnm3, Cnot12, Cnrip1, Cntln, Cntn6, Cntnap2, Cntrl, Cog5, Cog7, Col11a1, Col17a1, Col2a1, Col5a1, Col5a2, Col6a1,
Col6a2, Col9a2, Col9a3, Commd1, Commd3, Commd4, Commd7, Commd8, Copg2, Coq10a, Coro1a, Coro1c, Coro7, Cox19, Cpne6, Cpne8, Cpox, Cpt1c, Crhbp, Csmd2, Csnk1d, Csrnp3, Ctc1, Ctnnbl1, Ctsl,
Ctsz, Cttn, Ctxn2, Cul4a, Cul5, Cul7, Cwc27, Cxxc4, Cyb561, Cyb5b, Cyb5r1, Cyb5r3, Cybc1, Cyp4x1, Cyp7b1, Cys1, Cyth2, Czib, Dbnl, Dcaf12l1, Dcaf12l2, Dcaf4, Dcaf5, Dcbld1, Dcp1a,
Dcun1d4, Dcx, Ddias, Ddx39b, Ddx5, Ddx54, Ddx6, Dedd2, Degs1l, Dennd1a, Dgcr2, Dgkd, Dgke, Dgkg, Dhdds, Dhx57, Diaph1, Dido1, Dipk2a, Dis3l, Dixdc1, Dkkl1, Dlg1, Dlg3, Dnajb6,
Dnajc18, Dnajc30, Dnal1, Doc2a, Dock11, Dph3, Dpp6, Dpysl4, Drc4, Dscaml1, Dsel, Dsg2, Dsp, Dtd1, Dtl, Dus2, Dusp23, Dusp26, Dyrk2, Dzip1, E2f3, Ebf1, Ece2, Echdc2, Eci3,
Eda, Eda2r, Eef1a1, Eefsec, Efcab5, Efcab6, Efnb1, Egf, Eid1, Eid2, Eid2b, Eif2ak1, Eif2ak4, Eif3d, Eif3e, Eif4a2, Eif4b, Eif6, Elavl3, Eloa, Emc1, Eml6, Emx1, Emx2, Emx2os,
Enkur, Enpp6, Ensa, Epha5, Ephb6, Epm2a, Erap1, Ercc3, Ercc5, Ergic3, Eri2, Erp29, Esr1, Etfbkmt, Ets2, Evc2, Exd2, Exoc4, Exoc6, Exoc7, Exosc2, Exosc8, Exph5, Eya1, Eya4,
Faf1, Fah, Fahd2a, Faim2, Fam117b, Fam120c, Fam131a, Fam169a, Fam181a, Fam219b, Fam241b, Fam3c, Fam53c, Fank1, Fat1, Fbl, Fbn1, Fbxl6, Fbxo10, Fbxo21, Fbxo25, Fbxo34, Fbxo44, Fbxo6, Fdps,
Fem1a, Fen1, Fer1l5, Fez1, Fezf2, Fgfr4, Fhl2, Fibin, Filip1, Firre, Fkbp15, Flnc, Flot1, Flot2, Fnbp4, Fndc3a, Foxj3, Foxk1, Foxp4, Foxred2, Frs2, Fry, Fstl5, Ftcd, Fto,
Ftsj3, Fubp3, Fut10, Fxyd6, Fxyd7, Gaa, Gabarapl1, Gabra5, Gabrb3, Galk1, Galk2, Galns, Galnt11, Galnt16, Gap43, Gapvd1, Garnl3, Gcdh, Gda, Gdi1, Gemin7, Gfpt2, Gfra4, Ginm1, Gipc1,
Gk5, Glg1, Glis2, Glra2, Glyr1, Gmpr2, Gmps, Gna11, Gnai1, Gnai2, Gnaq, Gnb4, Gng10, Gng11, Gng3, Gng4, Gnpda1, Gnptab, Golga2, Golga7b, Gpbp1l1, Gpc4, Gpd1l, Gpd2, Gpm6a,
Gpn1, Gpn3, Gpr101, Gpr108, Gpr149, Gpr173, Gpr21, Gpr45, Gpr85, Gprasp1, Gprasp2, Gprin1, Gpsm2, Grb10, Greb1l, Grhpr, Gria1, Grid2, Grik4, Grip1, Grk6, Grm8, Grn, Gse1, Gspt2,
Gsto1, Gstp1, Gtf2a1, Gtf2h5, Guf1, Gulp1, Hap1, Has1, Haus7, Hcfc1r1, Hcn1, Hcn3, Hdac1, Hdac2, Hdac6, Hdac7, Hdhd3, Hes6, Hhip, Hhipl1, Higd2a, Hip1r, Hjurp, Hk1, Hlcs,
Hmgn3, Hnmt, Hnrnph2, Hnrnpl, Hnrnpr, Hook2, Hoxc4, Hoxc5, Hp1bp3, Hsbp1, Hspa13, Hspa2, Htr1a, Htr2c, Htr5a, Htra2, Htra3, Ica1, Ids, Ifngr2, Ifnlr1, Ift22, Ift38, Ift52, Ift88,
Ik, Il13ra1, Il17rb, Impdh2, Ino80e, Insyn2b, Ints2, Ints6, Intu, Ipcef1, Ipo5, Islr2, Isoc1, Itga2b, Itgav, Itgax, Itk, Jade3, Jakmip1, Jakmip3, Jmjd4, Jpt1, Kansl1, Katnb1, Kazald1,
Kbtbd7, Kcng1, Kcnh8, Kcnq4, Kcnt2, Kcnu1, Kctd8, Kdelr1, Kdm1a, Kdm4a, Kdm4c, Kdm5b, Kdm6b, Khdrbs2, Kif16b, Kif26b, Kif6, Kif7, Kif9, Kifap3, Kifbp, Kifc2, Klc1, Klf14, Klf8,
Klhdc10, Klhdc8b, Klhdc9, Klhl1, Klhl12, Klhl13, Klhl14, Klhl22, Klhl23, Klhl26, Klhl35, Klhl4, Kmt5b, Kpna4, Kptn, Krt12, Krt20, Krt80, L3mbtl2, L3mbtl3, Lamc2, Lamp5, Lancl2, Larp6, Lca5,
Lck, Lcmt1, Ldb2, Ldha, Ldlr, Leng8, Leng9, Letm1, Lgi1, Lin28b, Lipg, Lman2l, Lmln, Lmo3, Lonrf2, Lpcat1, Lpl, Lrch2, Lrch4, Lrfn2, Lrig2, Lrpap1, Lrrc28, Lrrc4, Lrrc41,
Lrrc55, Lrrc8d, Lrrc9, Lrriq1, Lrrn3, Lrrtm4, Ltk, Luc7l3, Lurap1, Ly6g6e, Ly6h, Lypd6b, Lyrm9, Lysmd1, Macrod1, Macroh2a2, Maged1, Magee1, Magi1, Man1b1, Man2b1, Map2, Map2k1, Map2k3, Map3k21,
Map3k7, Map7d1, Mapk8ip2, Marchf6, Marchf9, Marcks, Marcksl1, Matn2, Mblac2, Mboat7, Mccc2, Mcm9, Mdp1, Mea1, Mecp2, Med11, Med12, Med22, Meg3, Meis1, Meox2, Mesd, Metap2, Mettl27, Mex3a,
Mgarp, Mgat2, Mgat4c, Miat, Mical1, Micos13, Micu2, Micu3, Mid2, Mideas, Mief2, Minpp1, Mir22hg, Mlh3, Mlip, Mllt11, Mmab, Mms22l, Mnat1, Mnt, Mob3b, Mogs, Morc4, Morf4l1, Morf4l2,
Morn4, Mpg, Mphosph6, Mpped1, Mpv17l, Mrap2, Mri1, Mro, Mrpl24, Mrps34, Msh3, Msl3, Msrb2, Mtarc2, Mtfmt, Myadm, Myl6, N4bp2, Naa10, Nagk, Nalcn, Nap1l2, Nbdy, Ncam1, Ncapg,
Ncaph, Nceh1, Nck2, Nckipsd, Ndrg3, Ndst3, Ndufv3, Necap1, Nek10, Nell2, Neo1, Neurl1b, Neurod2, Neurod6, Nexmif, Nfe2l3, Nfrkb, Nfxl1, Nfya, Nfyb, Nfyc, Nhs, Nicn1, Nif3l1, Ninj1,
Ninl, Nipal3, Nipsnap1, Nipsnap2, Nkpd1, Nlgn2, Nlgn3, Nln, Nmt1, Nol11, Nol3, Nol6, Nono, Nop14, Nova1, Npat, Npdc1, Nphp1, Npr2, Npy, Npy1r, Nr3c2, Nr4a2, Nsfl1c, Nsg2,
Nsl1, Nsun7, Nucb1, Nudcd3, Nudt10, Nudt13, Nudt16, Nudt6, Nup107, Nup133, Nup210, Nup93, Nxpe4, Nxph4, Nyap1, Ogfod1, Ogt, Ola1, Olfm2, Olfml2b, Omg, Onecut1, Onecut2, Oprl1, Orai2,
Ormdl1, Os9, Osbpl10, Otub1, Otud1, Otud7b, Ovol2, Oxtr, P4htm, Pa2g4, Pabpn1, Paf1, Pald1, Pam, Panx1, Papss1, Parm1, Parp11, Parpbp, Pask, Pbp2, Pccb, Pcdh10, Pcdh11x, Pcdh15,
Pcdh19, Pcdh20, Pcdha11, Pcdhb15, Pcdhb16, Pcdhb17, Pcdhb18, Pcdhb19, Pcdhb2, Pcdhb20, Pcdhb22, Pcdhb3, Pcdhb4, Pcgf2, Pclo, Pcnp, Pcyt1b, Pdcd4, Pde1a, Pdgfc, Pdk1, Pdzrn3, Pecr, Pex10, Pex11b,
Pex26, Pfkfb4, Pfkl, Pfn2, Pgf, Pgrmc1, Phc1, Phf20, Phlpp2, Pik3r1, Pik3r3, Pim2, Pip4k2c, Pithd1, Pkd1l3, Pkdcc, Pkia, Pla2g4a, Pla2g4e, Plaa, Plagl2, Pld6, Plek, Plekha2, Plekhh2,
Plk4, Plpp1, Plpp2, Plppr2, Plxna3, Plxnb3, Pmm2, Pms2, Pnck, Pnma1, Pnma2, Pnma3, Pnn, Podn, Pofut1, Poglut3, Pogz, Pole, Pole4, Polr1a, Polr2a, Polr2d, Polr3a, Pomgnt1, Pop4,
Pou4f1, Ppfia2, Ppihl, Ppm1g, Ppox, Ppp1r3e, Ppp1r3f, Ppp2r1a, Ppp6c, Ppp6r2, Praf2, Prdx2, Prickle2, Prim1, Prim2, Prkab2, Prkacb, Prkar1b, Prkcq, Prkdc, Prmt1, Prmt2, Prob1, Prpf40a, Prps1,
Prpsap1, Prrc1, Prrc2c, Prrg3, Prss12, Prss16, Prune1, Psap, Psat1, Psma5, Psmb10, Psmc3, Psmc3ip, Psmd1, Psmd6, Psmd9, Psme1, Psme2, Psmf1, Ptbp2, Ptgs1, Ptp4a3, Ptpdc1, Ptpra, Ptprh,
Ptpro, Ptprr, Pvr, Pxn, Pygo1, Qpct, Qpctl, Qsox2, Rab11fip2, Rab22a, Rab2a, Rab33a, Rab34, Rab3b, Rab43, Rab44, Rab4b, Rab9b, Rabgap1, Racgap1, Rad18, Rad50, Rad51ap1, Rae1, Rag1,
Ralgapa1, Ralgps1, Ralyl, Ranbp17, Rasa3, Rasal1, Rasl12, Rbbp4, Rbbp5, Rbm11, Rbm22, Rbm3, Rbm38, Rbm43, Rcan3, Rcc1l, Rcor2, Rcor3, Rdh11, Rdh12, Rdx, Recql4, Reep6, Rel, Relb,
Rest, Rev3l, Rfc2, Rfc3, Rgmb, Rgs13, Rgs19, Rgsl1, Rhbdl1, Rhno1, Rhof, Rimbp2, Rint1, Rlim, Rln1, Rnaseh2b, Rnasek, Rnasel, Rnf114, Rnf138rt1, Rnf167, Rnf168, Rnf2, Rnf208, Rnf217,
Rnf38, Rnf41, Rnf43, Rnpep, Robo1, Robo2, Rogdi, Rpa2, Rpap2, Rpgr, Rpia, Rpl3, Rpl5, Rpl7a, Rpp40, Rprm, Rps15, Rps2, Rps20, Rps6ka6, Rrm2b, Rrp1, Rrp15, Rsf1, Rspo2,
Rsrp1, Rtl8a, Rtn1, Rtn4rl2, Rufy1, Rundc3b, Runx2, Rusf1, Rxfp1, Rxylt1, Sack1b, Samd14, Samd8, Samhd1, Sap130, Sar1a, Saraf, Satb1, Satb2, Scaf4, Scaper, Scg5, Scn3b, Scn9a, Sdccag8,
Sec22c, Sec61a2, Selenow, Sema3a, Sema3f, Sema4a, Sema4d, Sema4f, Septin8, Serinc1, Serp2, Serpinb8, Setbp1, Setd1b, Setx, Sfmbt2, Sgcb, Sgpl1, Sgsm3, Sh3bgrl, Sh3bp5, Sh3yl1, Shld2, Shmt2, Sidt1,
Simc1, Siral2, Sirpa, Skap2, Skida1, Skor1, Slc16a11, Slc16a14, Slc16a2, Slc16a3, Slc17a5, Slc18b1, Slc19a1, Slc22a17, Slc25a11, Slc25a16, Slc25a19, Slc25a38, Slc25a51, Slc26a6, Slc27a2, Slc2a3, Slc30a10, Slc31a2, Slc35e3,
Slc35f5, Slc36a4, Slc37a1, Slc39a11, Slc45a3, Slc4a10, Slc52a2, Slc5a5, Slc6a15, Slc75a1, Slc9a6, Slc9a9, Slc9b2, Slco5a1, Slit1, Slit2, Slitrk3, Slitrk5, Smarca1, Smc2, Smim10l2a, Smim24, Smoc1, Smpd1, Smpdl3b,
Smug1, Snd1, Snhg11, Snhg16, Snrnp25, Snrnp48, Snrnp70, Snrpb, Snupn, Snx10, Snx11, Snx12, Snx17, Snx19, Snx4, Snx7, Sord, Sos2, Sox11, Sox8, Spaca6, Spag6l, Spata1, Spata7, Spc24,
Spdya, Spint2, Spire2, Spr, Sprn, Spryd3, Sqstm1, Srgap3, Srp14, Srp9, Srpk3, Srprb, Srsf11, Srsf12, Srsf6, Ss18l1, Ssr1, Ssr4, Sstr2, Ssx2ip, Stag2, Stam2, Stard5, Stard7, Stat4,
Stim1, Stimate, Stmn2, Stoml1, Strada, Strip2, Stum, Stx12, Stx17, Stx1a, Stx7, Stxbp2, Stxbp5, Stxbp6, Sult2b1, Sumf2, Sumo3, Sun1, Surf2, Surf4, Susd1, Suv39h1, Suv39h2, Svop, Sycp2l,
Syde2, Syn1, Syn2, Syn3, Syp, Syt5, Sytl2, Tac1, Tada2a, Taf1, Taf15, Taf2, Taf4b, Taf9, Taf9b, Tagln3, Taok3, Tarbp2, Tatdn2, Tatdn3, Tbc1d22b, Tbc1d9b, Tbca, Tbcb, Tbcc,
Tbccd1, Tbpl1, Tbr1, Tbrg1, Tceal3, Tceal5, Tceal8, Tceal9, Tcerg1, Tcf12, Tcf19, Tcfl5, Tcof1, Tctn2, Tctn3, Tdrd6, Tekt2, Tekt5, Telo2, Ten1, Tenm3, Terf2, Tet2, Tex52, Tex9,
Tfpt, Tgfb1i1, Tgs1, Thbs1, Thnsl1, Thra, Thtpa, Thyn1, Tigar, Timm22, Timm29, Timp2, Tk2, Tlcd5, Tm7sf3, Tmc3, Tmc6, Tmed8, Tmem130, Tmem132d, Tmem150a, Tmem175, Tmem183a, Tmem196, Tmem237,
Tmem245, Tmem268, Tmem40, Tmem43, Tmem50a, Tmem59l, Tmem62, Tmem68, Tmem87b, Tmem9, Tmem91, Tmprss5, Tmsb10, Tmsb4x, Tmtc1, Tmub1, Tmx1, Tmx4, Tnfaip3, Tnfrsf13c, Tnip3, Tnmd, Tnni1, Tnnt2, Tnr,
Tnrc6c, Togaram2, Tomm34, Top3a, Topors, Tpbg, Tpd52, Tpm3, Tpr, Tpx2, Trappc1, Trappc2l, Trappc9, Trhde, Trim17, Trim24, Trim32, Trim68, Trim7, Trim71, Triqk, Trmt6, Trnau1ap, Tro, Trpc4,
Trpc7, Trpm7, Trpv2, Trub2, Tsen15, Tsen34, Tshr, Tshz3, Tsix, Tsnax, Tspan15, Tspan31, Tspan6, Tsr2, Ttll1, Tubb2a, Tubgcp2, Tvp23a, Twsg1, Txndc5, Uba1, Uba2, Ube2i, Ube2l3, Ubxn1,
Ubxn7, Uchl1, Uckl1, Uevld, Ufd1, Ulk1, Unc13b, Upf3a, Uqcc3, Urb1, Uros, Usb1, Usf1, Usp11, Usp13, Usp22, Usp24, Usp25, Usp46, Usp47, Ust, Vac14, Vbp1, Vcp, Vdac3,
Vezt, Vill, Vma22, Vmac, Vps33a, Vps35l, Vps37d, Vstm2a, Vstm2l, Vstm5, Vwa5b2, Vwce, Vxn, Washc5, Wdpcp, Wdr25, Wdr26, Wdr35, Wdr43, Wdr45b, Wdr6, Wdr73, Wdr81, Wdr91, Wdsub1,
Wiz, Wrn, Wrnip1, Wsb1, Wt1, Wtip, Wwc2, Wwp2, Xkr7, Xpo6, Xpot, Xrcc5, Xrn2, Ydjc, Yipf6, Ykt6, Ywhae, Zbtb6, Zc2hc1a, Zc3hav1l, Zc3hc1, Zcchc12, Zcchc17, Zcchc2, Zcchc3,
Zdhhc2, Zfas1, Zfp28, Zfp30, Zfp64, Zfp82, Zfp90, Zfp92, Zfta, Zgrf1, Zkscan1, Zkscan2, Zmat1, Zmym4, Znhit2, Zrsr2-ps1, Zscan18, Zscan21, Zswim7, Zswim9, Zwilch, Zwint, Zyx
